Organism: Homo sapiens
Source: Enrichr library Sciplex Drug Perturbation Signatures 2025
Set type: genes differentially expressed after treatment with a drug or compound
Resource: https://jaspar.elixir.no/

Up-regulated or higher (497):
AAGAB, ABCB9, ABCC5, ABHD12, ABL1, ACIN1, ACLY, ACO2, ACOT7, ACTN4, ADAR, ADARB1, AFTPH, AGAP1, AGFG1, AGR2, AHCYL1, ANKIB1, APLP2, APOD, APPBP2, ARF4, ARHGEF12, ARID1A, ARIH1,
ARRB1, ATF7IP, ATG7, ATP13A3, ATP1B3, ATP2A3, ATP5F1C, ATP5F1E, ATP6V0B, ATP6V0D1, ATP8B1, ATRN, ATXN1, ATXN2, AZIN1, BAG3, BASP1, BAZ1A, BBLN, BBX, BCAS2, BCAS3, BCKDHB, BCL2, BCLAF1,
BICDL1, BIRC6, BMPR1A, BRF1, BRMS1L, BSG, BTAF1, BTBD1, BTBD7, BTRC, CA12, CACUL1, CALCR, CALR, CAND1, CAPZA1, CASP8AP2, CBL, CBX3, CBX5, CCNB1, CCNC, CCT2, CCT5, CCT7,
CD151, CDC42, CDC42BPB, CDK5RAP1, CDK8, CGN, CLOCK, CLTA, CLTC, CMTM6, CNNM2, CNPY2, COA1, COG4, COX6C, CPSF2, CRKL, CST3, CUL3, CYB5B, CYBA, DBT, DCAF10, DCXR, DDHD1,
DDI2, DDOST, DENND5B, DLG5, DNAAF9, DNAJB6, DNAJC5, DPM1, EEF1D, EIF2AK1, EIF3A, EIF3B, ELOF1, ELOVL1, ELP2, ELP4, EMSY, EP300, EP400, EPB41L3, EPCAM, EPN2, ERC2, ESYT2, ETFA,
EVI5, EVL, EYA3, EZH1, EZH2, FAF2, FAM13B, FAM177A1, FAM234A, FANCA, FARP1, FASN, FBXL20, FBXW11, FERMT2, FNBP1, FNBP4, FOXJ3, FRMD5, FRS2, FUT8, GAPDH, GATA3, GATAD2B, GCLM,
GDF11, GLCCI1, GMCL1, GMDS, GNAS, GNPDA1, GPD1L, GPR157, GPRC5A, GRB2, GREB1, H1-10, H3-3B, HACD2, HADHA, HEATR5A, HEATR6, HELZ, HERC1, HIPK3, HM13, HNRNPH1, HNRNPLL, HNRNPUL1, HP1BP3,
HS6ST3, HSPD1, HUWE1, IDI1, ILRUN, INIP, INTS2, INTS7, ITCH, ITSN1, ITSN2, KANSL1L, KAT6A, KAT6B, KCTD20, KDM4B, KIAA0232, KIAA1958, KIF1B, KNL1, KPNA2, KPNA4, KRT18, KRT19, KRT8,
LAMC1, LARP1, LARP4B, LATS2, LLGL2, LOC112694756, LONP2, LTN1, MACF1, MACROD2, MAGT1, MALRD1, MAP3K13, MAP3K3, MAP3K9, MAPK14, MARCHF7, MARK3, MAST4, MBNL1, MBTD1, MECP2, MED13, MED13L, METTL2A,
MGAT5, MIA3, MORF4L1, MRNIP, MRPL13, MRPL41, MRPS18B, MSI2, MTCH2, MTHFD1, MYL6, MYO9B, MYOF, NAA15, NCOA3, NCOA6, NDUFA2, NFATC3, NFE2L2, NIPBL, NMD3, NME7, NOA1, NOL10, NR2C1,
NR2F2, NR4A2, NRDE2, NUCKS1, NUP133, NUP188, NVL, OGA, OGDH, OPHN1, OSGIN2, P4HB, PAFAH1B1, PAPSS2, PARD6B, PARP4, PCCA, PCNX2, PCYOX1, PDIA6, PDXDC1, PDZRN3, PEBP1, PGRMC2, PHACTR4,
PHC3, PHIP, PHLDB3, PIGL, PIP5K1A, PITPNA, PKP4, PLCB1, PLD3, PLEKHB2, PLXDC2, POLG2, POLR1A, PPDPF, PPIB, PPM1D, PPP2R5E, PRDX1, PREX1, PRKCSH, PRKCZ, PRKD2, PRKDC, PRRT3, PSMA4,
PSMA5, PSMD11, PSMD6, PSPC1, PTBP1, PTCD3, PTGES3, PTPN13, PTPRE, PXDN, PYDC1, RAB10, RAB20, RAB35, RAB5A, RAB6A, RABGAP1, RAD51C, RALGAPA1, RALGAPA2, RAP1A, RAP1B, RAP1GDS1, RAPGEF1, RARS1,
RBBP8, RBFOX2, RBM25, RBPMS, RCC2, RDX, RERE, REV3L, RHOBTB3, RHPN2, RMND1, RMND5B, RNASE7, RNF115, RNF216, RNFT1, RPL12, RPL18, RPL28, RPL31, RPL6, RPLP0, RPLP1, RPS10, RPS12,
RPS16, RPS2, RPS20, RPS27, RPS3, RPS6KA5, RPS6KB1, RSL1D1, RSL24D1, RTF1, SAE1, SARAF, SCAMP2, SCAP, SCFD1, SDC4, SEC11A, SEC22A, SEC24B, SEC61A1, SESN2, SETD2, SETD3, SEZ6L2, SH3BP5,
SIK3, SKI, SLC38A1, SLC39A11, SLC39A6, SMC5, SMCHD1, SMG1, SMG6, SMURF2, SND1, SNX29, SOS1, SPG7, SPRED2, SREBF1, SRGAP1, SRPK1, SRPK2, SRSF4, SSR1, ST14, ST3GAL1, STAT1, STIL,
STIP1, STK24, STK38, STMP1, SUMO2, SUPT6H, SYNJ2BP, SYNPO2, TAF15, TAF2, TBCD, TENT4B, TEX14, THADA, THOC2, THSD4, TLN2, TM7SF2, TMBIM6, TMEM184C, TMEM248, TMEM267, TMEM64, TMOD3, TMTC3,
TNRC18, TNRC6A, TOM1L2, TPR, TPT1, TRA2A, TRIM26, TRIM28, TRIM33, TRIM37, TRPS1, TSC22D2, TSEN2, TTC39C, TUBB4B, TUBD1, TULP4, TXNDC12, TXNDC16, TYW1B, UBAP2, UBB, UBE2D2, UBE3A, UBP1,
UBR5, UBTD2, UBXN4, UGDH, UIMC1, UNC13B, USP13, USP32, USP37, USP48, USP53, UTP20, VEZT, VGLL4, VKORC1L1, VMP1, VTI1A, WDR33, WDR47, WDR59, WDR70, WNK1, WSB1, WTAP, XKR6,
XRN2, YAF2, YME1L1, YWHAQ, YWHAZ, YY1, ZBTB35, ZDHHC20, ZDHHC7, ZER1, ZHX3, ZNF106, ZNF254, ZNF292, ZNF385B, ZNF609, ZNF638, ZNF791, ZNF83, ZSWIM5, ZSWIM6, ZXDC

Down-regulated or lower (499):
AARS1 ABCA12 ABCC3 ABR ACTG1 ADAMTS19 ADCY1 ADGRL1 ADIPOR2 AFAP1 AFG2A AGO2 AK1 AKAP9 ALCAM ALG8 AMZ1 ANK3 ANKRD26 ANKS1B AREG ARHGAP24 ARID2 ARMC9 ASCC3
ASTN2 ASXL1 ATAD2 ATP1A4 ATP8A2 ATRNL1 ATXN7 B4GALT1 BCAS1 BCL9L BMP7 BPTF BRWD1 BTBD9 CA4 CAB39 CACNG4 CADM1 CALU CAMK1D CAMKMT CANX CAPN8 CARMIL1 CASK
CBFA2T3 CCDC83 CCND1 CCNI CCNT1 CCSER1 CD81 CD9 CDC27 CDH18 CDK4 CDK5RAP2 CDK6 CDPF1 CDR2 CDV3 CDYL CELSR1 CELSR2 CENPP CERCAM CFDP1 CHD4 CLASP2 CLSTN2
CMBL CNKSR3 CNOT4 COBL COBLL1 COL18A1 COPS6 CRACD CRIM1 CRIP2 CSDE1 CTNND2 CUL1 CUX1 CXXC5 CYB561 DAAM1 DDX46 DDX5 DENND1B DEPTOR DHCR7 DHDDS DIAPH2 DKK1
DLC1 DNAJC22 DNAJC8 DOK7 DPP7 DPP8 DSCAM DSG2 DSPP DST DTD1 DTNA DTNB ECHDC2 EEF1B2 EEIG2 EIF4A1 EIPR1 EMCN EMP2 ENOSF1 EPB41L1 EPC2 EPHA7 EPS15L1
ERBB3 ERBB4 ERMP1 FAM120A FAM168A FARS2 FBXL17 FBXO11 FCHSD2 FHIP2A FHIT FKTN FLNB FMN1 FOXO3 FOXP1 FZR1 GABPB2 GALNT10 GALNT3 GALNT6 GAN GANAB GDI2 GFPT1
GFRA1 GIPC1 GLRA3 GMEB1 GPC6 GPR39 GRHL2 GRID1 GSE1 GSN GTF2IRD1 GTF3C1 GULP1 HDGF HDLBP HECW2 HIP1 HIPK2 HLTF HMCN1 HMGN1 HNRNPAB HRNR HS3ST3A1 HSP90AB1
HSP90B1 HSPB1 ICA1 IFI6 IFNAR1 IGBP1 IGF1R IGFBP4 IGFBP5 IGSF3 IMMP2L INPP4B IQANK1 IRS1 ITGA2 ITGB1 ITGB4 ITGB6 JARID2 KATNIP KAZN KCNK1 KCNK6 KCTD3 KIAA1217
KIF13A KIF20B KLHL13 KMT5B KRT80 KTN1 LAMTOR1 LAPTM4B LCLAT1 LDLR LDLRAD4 LMAN2 LMBR1 LMX1B LRIG1 LRMDA LRP10 LTBP3 LYPD3 LYPD6B MACC1 MACROD1 MAGED2 MAGI3 MAML3
MAMLD1 MAP3K1 MAP3K2 MAP3K20 MAP3K5 MAP4 MAP7 MBNL3 MECOM MEF2A MEGF9 MEIS1 MGMT MIER1 MLPH MPG MPP2 MREG MRPS34 MTHFD1L MYH14 MYO10 MYO15B MYO1E MYO5C
MZT2B N4BP3 NAALADL2 NALF1 NAP1L4 NAV1 NAV2 NBEAL1 NCKAP5 NCOA1 NCOA2 NDUFAF6 NEBL NF1 NFIB NHS NHSL1 NIPAL2 NOL11 NOTCH2 NPAS3 NPDC1 NRCAM NRDC NSMCE2
NT5C3A NTMT1 NTN1 NUDT3 NUP155 NXNL2 OPA3 PACS1 PALLD PARD3 PBX1 PBX3 PCGF5 PCM1 PCNX1 PCSK6 PDCD4 PDE4D PDE7A PDE8A PDS5A PDSS2 PDXK PER2 PERP
PFDN4 PFN1 PHF14 PHF21A PHLDA3 PHYKPL PIK3C2A PKN2 PLEKHA6 PLOD2 PMEPA1 PMM2 POGZ POLA1 PPA2 PPCDC PPM1G PPP1CA PPP1R14B PPP4R3B PRDX5 PRKCE PRKX PRLR PRPF6
PRR11 PRRC2A PSEN1 PTMS PTPRF PTPRG PTPRJ PTPRK PUM2 QSER1 R3HDM2 RAB22A RAB31 RAB33B RACK1 RAD51B RALGPS2 RAMP3 RANBP17 RBBP4 RBL2 RBM39 RBM47 RBPJ RC3H2
RGS17 RGS6 RIN2 RIPOR3 ROBO1 ROCK1 RORA RPL10A RPL13A RPL23 RPL23A RPL30 RPL36A RPL7A RPRD2 RPS19 RPS8 RPS9 RPTOR RRM1 RSBN1L RTN4 RYBP S100A11 SASH1
SATB2 SBF2 SCAF11 SCARB1 SCD SCMH1 SCUBE2 SDF4 SDK1 SEC24A SEMA3C SENP5 SENP6 SENP7 SERINC3 SERINC5 SERPINA3 SET SETX SF3B3 SFPQ SHANK2 SIDT1 SIN3A SIPA1L1
SLC1A5 SLC20A2 SLC24A3 SLC25A21 SLC25A25 SLC25A29 SLC44A2 SLC4A7 SLC6A14 SLC7A2 SLK SLX4IP SMURF1 SOX4 SPNS1 SPTBN2 SPTSSB SRGAP2 SSR4 ST6GALNAC2 ST8SIA4 ST8SIA6 STOX2 STRBP SUCLG2
SULF2 SULT2B1 SUMF2 SUPT3H SYCP2 SYNE2 SYT1 SYTL2 TAC4 TACSTD2 TAF4B TANC2 TATDN1 TBC1D5 TBC1D9 TBK1 TBL1X TCF20 TCF7L2 TEAD1 TENM3 TET2 TFF1 TFF3 TGFB1
TGFB2 THBS1 THRB TIAM1 TMEM150C TMEM178B TMPRSS4 TNKS2 TOP6BL TPD52 TRIP12 TRMT2B TRPM7 TSPAN15 TXNIP UBE2H UBE3C UBE4B UBL3 UBR2 UNK URM1 USP24 USP9X UVRAG
VANGL1 VAPA VAV3 VPS13B VPS51 VPS53 WAC WARS1 WWC1 WWOX XPNPEP3 XYLT1 YAP1 YES1 ZHX2 ZIC1 ZMIZ1 ZMYM2 ZMYND8 ZNF236 ZNF512B ZNF644 ZNF804B ZRANB3

Set: MCF7 PFI-1 100NM 24H
